# GSE186810,GSE186813 2 V 1 FURIN MOUSE

Organism: Mus musculus
Source: Enrichr library RummaGEO DrugPerturbations 2025
Set type: genes differentially expressed after treatment with a drug or compound
Resource: https://rummageo.com/

Up-regulated or higher (430):
Mapk9, Prkcsh, Zfp445, Rpl3, Ppp2r3a, Crybg1, Akap6, Zbtb5, Ppt2, Spag9, Kif3a, Atg13, Igf1r, Ift88, Plp2, Irgq, Pcbp3, Exoc6b, Ninj1, Ppic, Prdx5, Gcc2, Gmfb, Emc10, Tshb,
Farp2, Fndc3a, Sort1, Usp22, Ubr7, Ccl20, C1s1, Armcx2, Rbbp8, Exoc3, Npas2, Glce, Mfsd1, Nsun6, Asap3, Arhgap5, Timp2, Lrpap1, Grk5, Scpep1, Carmil1, Ext1, Ralgps1, Iyd, Gpr15,
Zfp667, Maf, Cdkl5, Dtx4, Akt3, Gpbp1l1, Gtf2ird1, Mrpl9, Tmem106c, Tmem65, Tlr7, Nucb2, Ski, Ctss, Setd3, Slc17a5, Erlin2, Grb10, Smyd3, Fam111a, Pdha1, Uap1, Zscan29, Armcx1, Klhl5,
Wdr76, Pdgfb, Trpm7, Ogfr, Mrpl37, Map3k7, Kctd10, Rgs10, Ccdc125, H6pd, Kras, Usp38, Ppef1, Trp53inp2, Ogdhl, Mlf1, Erg, B4galt1, Tmem19, Fut7, Gap43, Foxp3, Glb1, Ahr, Sh3bgrl,
Rnf114, Ccr6, Ddi2, Dpt, Bmal1, Acvr1, Map4k4, Aida, Vim, Arhgap24, Cnih3, Nupr1, Ptgfrn, Ext2, Mlh3, Ncstn, St14, Dmtf1, Aftph, Dnajb2, Cep68, Ttc3, Tbc1d4, Marcks, Cd44,
Abhd16a, Ugdh, Haspin, Kynu, Ampd3, Tdrp, Man2b1, Wwc2, Dspp, Lsm11, Dusp14, Fundc2, Cxxc1, Atp7b, Anp32a, Edc3, Vax2, Dock3, Tiparp, Rara, Trps1, Man1b1, Stau1, Terf2, Lrch3,
Ppfibp1, Cd101, Crtap, Loxl4, Crlf2, Ints6l, Tspan2, N4bp1, Cd72, Twsg1, Aqp3, Ttc39b, Clcn4, Acox1, Sntb1, Stat1, Tgfbr1, Slco3a1, Eaf2, Capn7, Cdc14b, Fam3c, Tdrkh, Eif3f, Gorasp1,
Nppc, Fcho2, Spsb3, Card6, Antxr2, Acsl3, Shld1, Slc44a1, Ncoa1, Rcbtb1, Arhgap31, Tox2, Rbm26, Ctsa, Nicol1, Mtmr7, Trmt1l, Srd5a3, Vipr2, Tsen34, Rab3ip, Tmem59, Eif4b, Dstn, Stxbp6,
Rgs9, SIAH1, Nckipsd, Zfp346, Pip4p1, Slc19a3, Ccno, Uhrf2, Pcmtd1, Acp2, Lonp2, Septin8, Elk3, Cdc14a, Crybg3, Etaa1, Gna13, Mbtps1, Angptl2, Rnf130, Bpgm, Tapt1, Lcmt2, Pls1, Ift25,
Maoa, Usp33, Skil, Tesk1, Ank, Cryz, C2cd4d, Cd2ap, Lamp1, Cpd, Zbtb1, Mpp2, Arl13b, Nt5c2, Smad1, Etv1, Zfp318, Cep43, Hspa4l, Atp8a2, Litaf, Zfr, Krit1, Etfbkmt, Pdlim5,
Nt5e, Tm7sf3, Neurl3, Itgb4, Slc43a1, Chd3, Oxct1, Tor2a, Kdm1a, Vldlr, Kifc3, Mterf4, Zfp277, Itgae, Pdia5, Lingo4, Acss1, Dusp4, Amz2, Cryl1, Sbf2, Gpr176, Maged1, Dcun1d4, Adk,
Dock4, Bmpr2, Arid5b, Usp6nl, Ikzf2, Reck, Tmem185a, Ifngr2, Zmym1, Ttc9c, Lrig1, Cnpy3, Adipor2, Cdc42bpb, Cdip1, Ntaq1, Trio, Trib1, Cenpc1, Dusp3, Ift74, Lgmn, Cradd, Colgalt1, Acot9,
Nr1d2, Adam12, Deptor, Ddr1, Nr1d1, Tor1aip1, Oxa1l, Aurka, Etnk2, Hemk1, Fmnl3, KIAA1143, Itsn1, Npat, Tmem38b, Ca2, Bbs7, Ap5s1, Gins1, Esco2, B4galt4, Ass1, Slc9b2, Btd, Lamc3,
Rxra, Agfg1, Apool, Adss2, Lipa, Pdxdc1, Slc4a8, Zfp638, Rufy1, Rorc, Galnt6, Cfap97, Tmed3, Rag1, Ccdc141, Iffo2, Pgpep1l, Herc3, Cpped1, Trmt1, Stk38l, Epb41l2, Mtss1, Rragd, Kansl1l,
Csrp2, Cd96, Max, Prss16, Tpk1, Tmcc1, Ankrd50, Abhd6, Igip, Slc31a2, Faf2, Sh3bp4, Strbp, Traf5, Fam110a, Prr5l, Tnfrsf13b, Adnp2, Lmf1, Gsap, Niban2, Glud1, Chmp7, Oat, Atp1b1,
Cdh3, Polg, Creg1, Foxn3, Tns4, Gdi2, ZNF221, Tmem170, Pnpla8, Marcksl1, Prr13, Slc22a15, Ripk3, Rtkn2, Capg, Sp7, Mpzl1, Arsa, Npr3, Gaa, Sgpl1, Mettl8, Ttc21b, Acvr2a, Kcnk6,
Eif3l, Rffl, Tead1, Selenop, Il6ra, Abhd12, Itfg1, Lrrc49, Cyp1a1, Pmepa1, Lats2, Mcur1, Ppm1d, Wars2, Cpne3, Cd109, B3gnt5, Gpm6b, Usp28, Thap2, Sgcb, Gja1, Myo6, Zfp280d, Tsc22d1,
Ston1, Slc2a8, Polm, Zscan21, Rgmb

Down-regulated or lower (370):
Abcb9 Abtb2 Acoxl Actr3 Adam8 Adamts14 Adamtsl4 Adap1 Adgrg5 Adora2a Agfg2 Agpat4 Ajm1 Ak4 Akt1 Akt2 Alad Alas1 Alyref Anxa7 Apbb1ip Arf6 Arhgdib Arl4c Arrdc2
Asb1 Asb2 Atf6 Auh B4galnt3 Babam2 Bbs1 Bcl10 Bhlha15 Bnip3 Bspry Capzb Castor1 Ccdc85b Ccnd1 Ccnd3 Ccr2 Ccr3 Cd244a Cd47 Cd53 Cdk17 Cdk5rap3 Cdkn2b Cfl1
Chd7 Chst11 Chsy1 Ciao2a Ciart Cisd3 Cmas Cndp2 Cnot12 Crabp2 Crtam Csf1 Csrnp1 Cst7 Cyb5r3 Dcps Dcun1d3 Ddx10 Dennd11 Dennd1b Desi2 Dhtkd1 Dlgap4 Dnai4 Dnajc15
Dock10 Dock5 Dock9 Dok2 Dpp3 Ehbp1l1 Emilin2 Enkd1 Enpp1 Eomes Epor Epsti1 Errfi1 Esm1 Etfrf1 Etv6 Exph5 F2rl2 Faf1 Fah Fam107b Fam178b Fasl Fbxw7 Fermt3
Fgl2 Fkbp5 Flot1 Fndc7 Fndc8 Fosl2 Fra10ac1 Furin Fyn Galnt3 Galr3 Gca Gcm2 Gdf11 Gfi1 Ggt7 Ghdc Gmfg Gnai3 Gnaq Gnpda1 Gpr146 Gpr18 Gpr62 Gpr65
Grhpr Gsdmd Gstt1 Gstt4 Gsr Gzmb Herpud1 Hes1 Hic1 Hif1a Hk2 Hnrnph1 Hnrnph3 Hopx Hpse Hs2st1 Hsbp1l1 Hsf4 Icosl Ier5 Ifng Il10ra Il12rb2 Il15ra Il18r1
Il18rap Il1rl1 Il1rl2 Il21r Iqsec1 Isg20 Isy1 Itga4 Itpr1 Jarid2 Jpt1 Junb Kcnk5 Kdelr2 Klf7 Klhl30 Klrk1 Ksr1 Ktn1 Limk1 Lpar1 Lpp Lrp12 Ltb Mamdc2
Map3k8 Mapk12 Mapkapk2 Mast1 Mast4 Mbd2 Lpcat4 Mctp2 Med27 Metrnl Mmp10 Mmp20 Mrc1 Ms4a4a Msc Mt3 Mtmr3 Mtrf1 Mylk Myo10 N4bp3 Nabp1 Nckap1 Nedd9 Nefh
Nfkb1 Nfs1 Nkain1 Nkg7 Nrp1 Nrros Nxn Osbpl8 Osm Otud1 Otud5 P2ry12 P2ry14 Pak6 Parp12 Pcgf5 Pcyt1a Pde4a Pdgfa Peak1 Penk Perp Pfn1 Pglyrp1 Pgm1
Phldb2 Pik3ap1 Pik3r5 Pim1 Pitpna Pkm Pla2g12a Plac8 Plk2 Pnck Podnl1 Podxl Poglut3 Ppcdc Ppdpf Ppp1r12a Ppp3cc Prag1 Prdm1 Prelid2 Prf1 Prkar1a Prmt6 Prr5 Ptgir
Ptp4a2 Ptpn14 Ptpn5 Ptpre Ptprk Rab20 Rab4b Rasal1 Rasl11a Rbm47 Rbms1 Rcn1 Rell2 Rfx4 Rgcc Rhbdf2 Rras2 Runx2 Satb1 Scart1 Scn2b Scn4b Scrn2 Sele Sell
Selp Sema4a Sema4d Sema4g Serpine1 Serpine2 Serpinf1 Spp1 Sh3bp2 Sik3 Sipa1l1 Slamf7 Slc16a3 Slc18a1 Slc24a3 Slc2a1 Slc35d1 Slc35d2 Slc35f1 Smap2 Snx8 Socs1 Socs3 Sox5 Sptbn2
Sptlc1 Sra1 Srsf5 Ssrp1 St3gal1 St3gal6 Sting1 Stk26 Stk39 Stra6 Susd2 Syt7 Sytl3 Tacstd2 Tagln2 Tasl Tbc1d10a Tbx21 Tef Polk Tex2 Tg Tgfbr3 Themis Thy1
Timp3 Tle3 Tlr5 Tm4sf19 Tm6sf1 Tmem108 Tmem150b Tnfaip8 Tnfrsf4 Tnfrsf9 Tnfsf10 Tnfsf4 Tnp2 Tpbg Tpi1 Trim16 Trim36 Trim66 Trip12 Trp53i11 Trp73 Tshz2 Tspan9 Tssk6 Ttll13
Tuba1c Tubb3 Tubb6 Ubac2 Ube2v1 Ucn Unc119 Upb1 Vti1b Wdr1 Wipf1 Wnt1 Wnt10b Xbp1 Zbtb8os Zeb2 Zfp219 Zfp711 Zscan12 Zswim6

Study: GSE186810, GSE186813
